Organism: Homo sapiens
Source: Harmonizome dataset CMAP Signatures of Differentially Expressed Genes for Small Molecules
Set type: small molecule perturbation
Association: gene-small molecule associations by differential expression of gene following small molecule perturbation
Measurement: gene expression by microarray

Increased expression (98):
A1CF, A4GALT, ABCC9, ADAM19, ADAM23, ADGRL4, ANP32A-IT1, ASCL1, BEND5, BMP8A, C1orf54, CACNG4, CAMK1G, CDC14B, CDH8, CDK20, CELA2A, CEP295, CFLAR, CLDN18, CREB3L1, CRISP2, CROCCP3, CTSS, DDR1-DT,
DHODH, DPP4, EFR3B, EHD2, ESR1, ESRRA, EXD3, GLP1R, GPR63, HBB, HCRTR1, ICOSLG, IFFO1, KIF25, LILRA5, LOXL3, LY6G6C, MAPT, MARS1, MCF2L, MED6, MEP1B, MINK1, MRM1, MST1,
N4BP2L2-IT2, NEK1, NIPAL3, NNMT, NOTCH3, OR10H1, PHLDB1, PIK3IP1, PIK3R1, PLD1, PLEKHB1, PRDM14, PRKCI, RAD51B, RASAL1, RFX2, RGS5, RIN3, RNGTT, S1PR1, SGCD, SIGLEC8, SLC17A7, SLC25A37, SMARCA1,
SPACA1, STRN, SULT1A2, SYCE1L, SYMPK, TBX2, TCEAL2, TCP10L, THBD, TLX2, TNFRSF11B, TRA2A, TRPC7, TRPM1, TSPY1, TTC9, TUBA3C, TUT4, UTP18, WT1-AS, ZFYVE9, ZNF236, ZNF573

Decreased expression (97):
TH, DGCR11, FGF21, SLC16A10, POLL, CTC1, CLN6, FSD1, SERGEF, GREB1L, MX1, IPO8, RNF126P1, MTCP1, ZNF280A, LRRC15, HROB, BST1, CNGB3, AGMAT, GPR19, CCDC71, MMP3, RSPH14, COL9A3,
PIP, MNMIP1, PARD6A, FBRS, GRAMD1B, AHDC1, MACROD1, FRS2, LYL1, ACTA1, PALMD, KHDRBS2, FANCC, ARC, WFDC2, FRS3, B9D2, OBSCN, CRYBA2, ALS2CL, CLDN11, TNFSF9, ELOA2, EVPL, ERO1B,
ENO3, IFNA17, ARHGAP22, LTC4S, SCN10A, RAI2, SLC35F6, PDE6B, CNR2, ZXDB, TXK, SSTR4, CD79B, MMP10, CYB5R2, PLD3, FAAP24, GNL3LP1, DMTN, NOL10, ITPKA, PDE8B, BTF3P12, FRMPD1, TNFRSF8,
WDR18, NPM3, PAX9, BCL11B, H3C2, CPLANE1, NR1H3, ZNF268, IGLL1, TMEM212, IFI6, BTF3P11, ZNF234, DNAH17, CACNA2D2, DEAF1, SCUBE3, SLC22A14, GNL1, CCDC198, EXO5, EPN1

Gene list: nadolol-4021
